Gene set: Nortriptyline-63 mg/kg in Water-Rat-Heart-1d
Species: Rattus norvegicus
Database: Enrichr library DrugMatrix
Set type: genes differentially expressed in rat or human cells and tissues after a compound
Resource: https://ntp.niehs.nih.gov/drugmatrix/

Up-regulated or higher (290):
Nop53, Pts, Mtus1, Penk, Stn1, Cs, Pdlim4, Hadhb, Acox1, Abtb2, Kdelr1, Plaat3, Mrpl27, Ccdc141, Hnrnpk, Scn7a, Mxd4, Ap2m1, Fabp4, Pecam1, Cidea, Polr3a, Akt2, Herpud1, Mims1,
Kiaa1191, Pitpnb, P4hb, Cd48, Ppif, Rps7-ps20, Vegfb, Atp5f1c, Dyrk2, Hand1, Myl3, Sparc, Ndufb10, Mrpl18, Slc2a4, Ldhb, Ak3, Igfbp5, Uqcrh, Phospho1, Timm13, Olr1, Folr1, Tpm1, Rbis,
Perp, Psmc1, Dcn, Nek7, Sln, Tarbp2, Csrp1, Cpt2, Sdhd, Ndufa3, Pgm1, Slain2, Bckdhb, Clic4, Suclg1, Tuba1b, Atp6v1f, Pdk4, Chchd3, Rxrg, Smarcd3, Nexn, Fahd2a, Dusp3, Dennd5a,
Coq3, Hspa5, Vim, Me3, Eif3h, Dlat, Prdx1, Atp5po, Dsp, Vegfa, Polr2f, Dynll1, Raly, Rack1, Lrrc4b, Pln, Hspb8, Fyttd1, Lamb2, Ndufb7, Selenom, Arl6ip5, Myh9, Arl8b, Ifngr1,
Tnfsf12, Atp5mf, Cox8b, Inha, Ankrd13c, Cltc, Dusp2, Khdc4, Glul, Npm1, Cox5a, Tcp11l2, Actn2, Hspb7, Chtopl1, Ccl2, Depp1, Fkbp1a, Rpl10, Eef2, RGD1561181, Rpl32, Park7, Pmpca, Pfkm,
Ckm, Casq1, Lyz2, Rpl23, Wsb2, Ybx3, Doc2g, Gadd45a, Tgm2, Kank1, Manf, Gpha2, Ldha, Gnao1, Ndfip1, Rpsa, Trak1, Srsf5, Casq2, Mgat1, Ldhal1, Sh3bgr, Gclm, Rnasek, Phlda1,
Prdx2, Mif, Selenow, S100b, Tagln2, Rec114, Sparcl1, Anapc5, Tmed2, Auh, Cpt1b, Ankrd10, Psma4, Fgf9, Cycs, Slc4a1ap, Obscn, Ndufs6, Hopx, Vdac3, Rps10, Ttn, Dstn, Cfl1, Hrc,
Uqcrc2, Gga3, Irf2bpl, Sod2, Hoxa1, Ndufv2, Ctsd, Cav3, Tppp3, Lmod2, Chpt1, Akt1, Nme2, Tsc22d1, Churc1, Snrpel1, Mdh2, Lmcd1, Pgk1, Acat1, Col4a1, Dusp11, Ptcd3, Idh3a, Ybx1,
Irak1, Spop, Xirp1, Cdc42ep3, Smpd1, Psma2, Nipsnap1, Rps3a, Camk1, Atp5pb, Scn1b, Map1a, Retsat, Mlycd, Ldb3, Brox, Slc25a3, Mrps30, LOC685548, Mdh1, Arf5, Csrp3, Acads, Sorbs1, Prkar1a,
Kcna2, Tmod1, Rrp7a, Nomo1, Ndufs2, Poglut3, C1qb, Pfdn2, Tpt1, Itgb1, Kdelr2, Eif5b-ps1, Rpl39, Tgoln2, Rps17, Acacb, Mgp, Rpl29, Gsta2, Son, Slc7a12, Sod1, Ndrg4, Mybpc3, Prph2,
Nnt, Ndufb8, Tmed9, Lum, C19h1orf198, Rps6, Arl2bp, Usf2, Sub1, Retreg1, C1qa, Cd36, Hspa8, Serpinh1, Pdk2, Mfn2, Ccng1, Fam162a, Nfe2l1, Hspe1, Ndufa5, Ehd1, Acadl, Ucp2, Hmgb1,
Pabir1, Tln2, Cdip1, Sorbs2, Tie1, Luc7l2, Alas1, Ppfibp1, Canx, Rps8, Ndufa10l1, Ubqln4, Hspb6, Gdi2, Mpst

Down-regulated or lower (310):
Abca1, Acadm, Acadvl, Acot9, Acta1, Adam15, Adprhl1, Agl, Ahdc1, Akr1a1, Aldh6a1, Anapc11, Ankmy2, Apln, Apoo, Araf, Arhgap21, Atg101, Atp1b1, Atp5f1a, Atp5mc1, Atp5mc2, Atp5mc3, Atp6v0b, Atp6v1c1,
Azi2, Baat, Banf1, Bcas2, Bnip3l, Bola3, C18h18orf32, Card19, Cavin2, Cavin3, Ccdc47, Ccl6, Ccnd2, Cd74, Cdc42, Cdk11bl1, Cdk19, Chst10, Ciao2b, Ciapin1, Cisd1, Clic2, Clpx, Clu, Clybl,
Coa5, Cops4, Cops9, Coq10a, Cox10, Cox14, Cox19, Cox7a2l, Cpt1a, Cryab, Csde1, Cstb, Ctdsp1, Ctla2a, Ctsf, Cul3, Cxxc5, Ddx6, Degs1, Dhrs7c, Dlc1, Dlg1, Dmac1, Dnpep, Dram2,
Echs1, Eef1b2, Egln1, Ehd4, Eif2s1, Eif3g, Eif5, Emc2, Esd, Faap24, Fam98a, Fcf1, Fermt2, Fhl1, Fhl2, Fth1, Fundc1, G0s2, G3bp2, Gask1b, Gbe1, Gfm1, Gja1, Glod5, Gnat3,
Gpc1, Habp4, Hbs1l, Hhatl, Hk1, Hltf, Hmga2, Hmgn1, Hprt1, Idi1, Immt, Inhbe, Inpp5a, Iqsec2, Isg20l1, Itga7, Itgb1bp2, Kansl2, Kcnb1, Kgd4, Klf7, Kmt5c, Lamp1, Lamtor1, Lamtor2,
Laptm4b, Larp4b, Larp7, Lias, Lix1l, Lman1, LOC312678, LOC690109, Lrp1, Lrpprc, Lrrfip2, Ltbp4, Maf1, Mag, Marchf6, Mcee, Mcrip2, Med10, Mfge8, Mgat3, Micos10, Mlip, Mpc1, Mpnd, Mrfap1,
Mrpl10, Mrpl16, Mrpl28, Mrpl3, Mrpl30, Mrpl41, Mrpl42, Mrpl45, Mrps12, Mrps14, Mrps23, Mrps24, Mrps25, Mrps35, Mrps5, Mrps7, Mrps9, Msrb1, Mtx2, Myadm, Myo9a, Nap1l4, Napa, Ndufaf7, Ndufb11,
Ndufs7, Nedd4, Nedd8, Neurl2, Nlgn2, Nrep, Nsmaf, Ntmt1, Nudt3, Ola1, Pacc1, Pacsin2, Pan3, Pcbp1, Pcsk6, Pdk1, Pdlim3, Pecr, Pfdn1, Pgam1, Pgap6, Phb2, Phldb1, Phpt1, Pkig,
Plpp3, Pmp22, Pmvk, Pnpla2, Pnpt1, Pnrc1, Pole4, Popdc2, Ppa1, Ppp1r18, Ppp1r3c, Prph, Psmb3, Psmb7, Psmd13, Psmd2, Psme1, Ptgr2, Ptp4a3, Ptpn11, Puf60, Pxmp2, Rab11b, Rab5if, Rangrf,
Rarres2, Rbpms2, Rere, Rexo2, Rhot1, Rnf10, Rnf114, Rnps1, Rpl35a, Rpl6, Rps15, Rrad, Rraga, RT1-Da, Rtl8a, S100a16, Samm50, Sar1b, Scoc, Sdhb, Selenop, Sert1, Sf3b2, Slc25a20, Slc25a36,
Slc25a4, Slc7a9, Smad5, Smap2, Smim8, Sms, Snw1, Snx3, Spcs3, St3gal6, Stat3, Dst, Tacr1, Tbc1d2b, Tbca, Tceal8, Tcp1, Tfrc, Tigar, Timm17a, Timm21, Timm8a1, Tjp1, Tle5, Tmem126a,
Tmem147, Tmem14c, Tmem256, Tmem38a, Tmem80, Tomm22, Trap1, Trim63, Trim72, Triobp, Trnt1, Tsen34, Tspan3, Tubb4b, Txnip, Ube2e2, Ube2f, Ube2z, Ubl3, Ubxn6, Ufl1, Uhrf2, Uncx, Uqcc2, Usp2,
Usp5, Uxt, Vdac2, Vps29, Wbp2, Wdr18, Wdr83os, Zeb1, Zfand6, Zfp644
